Organism: Homo sapiens
Source: DSigDB
Evidence: expression signature from Connectivity Map microarrays

Down in PC3 cells (7):
- SPATS2L (spermatogenesis associated serine rich 2 like)
- GUSBP9 (GUSB pseudogene 9)
- LOC100653061
- AP1S1 (adaptor related protein complex 1 subunit sigma 1)
- GUSBP3 (GUSB pseudogene 3)
- DCAF7 (DDB1 and CUL4 associated factor 7)
- ATM (ATM serine/threonine kinase)

Up in PC3 cells (3):
- APP (amyloid beta precursor protein)
- DHRS2 (dehydrogenase/reductase 2)
- EEF1D (eukaryotic translation elongation factor 1 delta)

Compound: trimethobenzamide
